Gene list: Betamethasone dipropionate_SW 1271
Species: Homo sapiens
Database: Harmonizome dataset Tahoe Therapeutics Tahoe 100M Perturbation Atlas
Description: Betamethasone dipropionate perturbation in SW 1271 cell line (Tahoe Therapeutics)
Set type: drug perturbation
Association: gene-drug perturbation associations by differential expression of gene following drug perturbation
Measurement: gene expression by RNA-seq

Increased expression (100):
- MT2A (metallothionein 2A)
- AKAP12 (A-kinase anchoring protein 12)
- BIRC3 (baculoviral IAP repeat containing 3)
- ERRFI1 (ERBB receptor feedback inhibitor 1)
- TMSB10 (thymosin beta 10)
- ZMYND8 (zinc finger MYND-type containing 8)
- FMNL2 (formin like 2)
- MYOF (myoferlin)
- IGF2BP2 (insulin like growth factor 2 mRNA binding protein 2)
- FKBP5 (FKBP prolyl isomerase 5)
- ESYT2 (extended synaptotagmin 2)
- ZBTB38 (zinc finger and BTB domain containing 38)
- POTEF (POTE ankyrin domain family member F)
- UBE2E2 (ubiquitin conjugating enzyme E2 E2)
- SETD5 (SET domain containing 5)
- MT1X (metallothionein 1X)
- ZFHX3 (zinc finger homeobox 3)
- TAF1D (TATA-box binding protein associated factor, RNA polymerase I subunit D)
- TBC1D8 (TBC1 domain family member 8)
- NPM1 (nucleophosmin 1)
- RBM39 (RNA binding motif protein 39)
- DUSP12 (dual specificity phosphatase 12)
- TOP1 (DNA topoisomerase I)
- NEDD4 (NEDD4 E3 ubiquitin protein ligase)
- TXNIP (thioredoxin interacting protein)
- P4HA1 (prolyl 4-hydroxylase subunit alpha 1)
- MBNL1 (muscleblind like splicing regulator 1)
- SET (SET nuclear proto-oncogene)
- TPT1 (tumor protein, translationally-controlled 1)
- KLF9 (KLF transcription factor 9)
- ZFP36L1 (ZFP36 like 1 zinc finger CCCH-type)
- ANXA2 (annexin A2)
- KLF6 (KLF transcription factor 6)
- MBNL2 (muscleblind like splicing regulator 2)
- PNRC1 (proline rich nuclear receptor coactivator 1)
- BRD4 (bromodomain containing 4)
- MATR3 (matrin 3)
- EFNA5 (ephrin A5)
- MAP4K4 (mitogen-activated protein kinase kinase kinase kinase 4)
- CAPRIN2 (caprin family member 2)
- ANXA1 (annexin A1)
- SOD2 (superoxide dismutase 2)
- TNRC6A (trinucleotide repeat containing adaptor 6A)
- EIF2S2 (eukaryotic translation initiation factor 2 subunit beta)
- PICALM (phosphatidylinositol binding clathrin assembly protein)
- LDLRAD3 (low density lipoprotein receptor class A domain containing 3)
- PRELID2 (PRELI domain containing 2)
- RNF145 (ring finger protein 145)
- KTN1 (kinectin 1)
- FN1 (fibronectin 1)
- FTH1 (ferritin heavy chain 1)
- RPGR (retinitis pigmentosa GTPase regulator)
- UTRN (utrophin)
- HMGB2 (high mobility group box 2)
- ATP1A4 (ATPase Na+/K+ transporting subunit alpha 4)
- SERPINE1 (serpin family E member 1)
- RACK1 (receptor for activated C kinase 1)
- HSP90AB1 (heat shock protein 90 alpha family class B member 1)
- RPS4X (ribosomal protein S4 X-linked)
- CEP250 (centrosomal protein 250)
- NCOA6 (nuclear receptor coactivator 6)
- ZBTB16 (zinc finger and BTB domain containing 16)
- HSP90B1 (heat shock protein 90 beta family member 1)
- CLASP1 (cytoplasmic linker associated protein 1)
- HNRNPA1 (heterogeneous nuclear ribonucleoprotein A1)
- FGD4 (FYVE, RhoGEF and PH domain containing 4)
- KPNB1 (karyopherin subunit beta 1)
- RPS6 (ribosomal protein S6)
- SREK1 (splicing regulatory glutamic acid and lysine rich protein 1)
- TIPARP (TCDD inducible poly(ADP-ribose) polymerase)
- SRGN (serglycin)
- DNAJC5 (DnaJ heat shock protein family (Hsp40) member C5)
- HMGB1 (high mobility group box 1)
- CUL4B (cullin 4B)
- ABTB2 (ankyrin repeat and BTB domain containing 2)
- BAZ1B (bromodomain adjacent to zinc finger domain 1B)
- AHNAK (AHNAK nucleoprotein)
- HSPD1 (heat shock protein family D (Hsp60) member 1)
- RAD21 (RAD21 cohesin complex component)
- TNPO1 (transportin 1)
- UBE2E1 (ubiquitin conjugating enzyme E2 E1)
- TANC2 (tetratricopeptide repeat, ankyrin repeat and coiled-coil containing 2)
- HNRNPDL (heterogeneous nuclear ribonucleoprotein D like)
- RPL26 (ribosomal protein L26)
- NFKBIA (NFKB inhibitor alpha)
- ANGPTL4 (angiopoietin like 4)
- YAP1 (Yes1 associated transcriptional regulator)
- ANXA5 (annexin A5)
- NR1D2 (nuclear receptor subfamily 1 group D member 2)
- SMAD5 (SMAD family member 5)
- EZR (ezrin)
- CDK6 (cyclin dependent kinase 6)
- LUC7L3 (LUC7 like 3 pre-mRNA splicing factor)
- HOMER2 (homer scaffold protein 2)
- LAMB1 (laminin subunit beta 1)
- CTNNB1 (catenin beta 1)
- RPS12 (ribosomal protein S12)
- VPS72 (vacuolar protein sorting 72 homolog)
- JAK1 (Janus kinase 1)
- FAM13A (family with sequence similarity 13 member A)

Decreased expression (100):
- GAPDH (glyceraldehyde-3-phosphate dehydrogenase)
- IGFBP3 (insulin like growth factor binding protein 3)
- CD44 (CD44 molecule (IN blood group))
- VIM (vimentin)
- PHLDB2 (pleckstrin homology like domain family B member 2)
- TRIO (trio Rho guanine nucleotide exchange factor)
- PDE8A (phosphodiesterase 8A)
- IMMP2L (inner mitochondrial membrane peptidase subunit 2)
- SEMA3A (semaphorin 3A)
- PBX3 (PBX homeobox 3)
- FBXL17 (F-box and leucine rich repeat protein 17)
- FBXL7 (F-box and leucine rich repeat protein 7)
- ZBTB20 (zinc finger and BTB domain containing 20)
- MAPKAP1 (MAPK associated protein 1)
- NAV2 (neuron navigator 2)
- SMYD3 (SET and MYND domain containing 3)
- SEMA4B (semaphorin 4B)
- RAD51B (RAD51 paralog B)
- ZC3HAV1 (zinc finger CCCH-type containing, antiviral 1)
- FMN1 (formin 1)
- SAMD4A (sterile alpha motif domain containing 4A)
- ETV6 (ETS variant transcription factor 6)
- CXCL8 (C-X-C motif chemokine ligand 8)
- NT5E (5'-nucleotidase ecto)
- ATG7 (autophagy related 7)
- SMAD3 (SMAD family member 3)
- CALM1 (calmodulin 1)
- SGO2 (shugoshin 2)
- OSMR (oncostatin M receptor)
- ANKRD28 (ankyrin repeat domain 28)
- FLNB (filamin B)
- MAP3K5 (mitogen-activated protein kinase kinase kinase 5)
- PCNX4 (pecanex 4)
- AGAP1 (ArfGAP with GTPase domain, ankyrin repeat and PH domain 1)
- NEDD4L (NEDD4 like E3 ubiquitin protein ligase)
- DST (dystonin)
- ACER3 (alkaline ceramidase 3)
- BICD1 (BICD cargo adaptor 1)
- TEAD1 (TEA domain transcription factor 1)
- ITGB1 (integrin subunit beta 1)
- TTC17 (tetratricopeptide repeat domain 17)
- PYGL (glycogen phosphorylase L)
- BRAF (B-Raf proto-oncogene, serine/threonine kinase)
- UMAD1 (UBAP1-MVB12-associated (UMA) domain containing 1)
- ERCC6L2 (ERCC excision repair 6 like 2)
- CDCP1 (CUB domain containing protein 1)
- SEMA3C (semaphorin 3C)
- MBD5 (methyl-CpG binding domain protein 5)
- ASH1L (ASH1 like histone lysine methyltransferase)
- SUN1 (Sad1 and UNC84 domain containing 1)
- SLC38A2 (solute carrier family 38 member 2)
- TAS2R14 (taste 2 receptor member 14)
- GPATCH2L (G-patch domain containing 2 like)
- HDAC9 (histone deacetylase 9)
- ARHGEF12 (Rho guanine nucleotide exchange factor 12)
- GBE1 (1,4-alpha-glucan branching enzyme 1)
- ABL1 (ABL proto-oncogene 1, non-receptor tyrosine kinase)
- RIN2 (Ras and Rab interactor 2)
- LCORL (ligand dependent nuclear receptor corepressor like)
- BPTF (bromodomain PHD finger transcription factor)
- APBB2 (amyloid beta precursor protein binding family B member 2)
- SVIL (supervillin)
- SLC4A7 (solute carrier family 4 member 7)
- PHF21A (PHD finger protein 21A)
- ZFAND6 (zinc finger AN1-type containing 6)
- TAOK1 (TAO kinase 1)
- WDR70 (WD repeat domain 70)
- FAF2 (Fas associated factor family member 2)
- USP34 (ubiquitin specific peptidase 34)
- VEZT (vezatin, adherens junctions transmembrane protein)
- MAP3K20 (mitogen-activated protein kinase kinase kinase 20)
- TCF12 (transcription factor 12)
- MACF1 (microtubule actin crosslinking factor 1)
- PHIP (PHIP subunit of CUL4-Ring ligase complex)
- SMURF2 (SMAD specific E3 ubiquitin protein ligase 2)
- ZNF609 (zinc finger protein 609)
- PRR11 (proline rich 11)
- SPDL1 (spindle apparatus coiled-coil protein 1)
- SYCP2 (synaptonemal complex protein 2)
- RSF1 (remodeling and spacing factor 1)
- FRS2 (fibroblast growth factor receptor substrate 2)
- AK1 (adenylate kinase 1)
- BCAR3 (BCAR3 adaptor protein, NSP family member)
- PRKCA (protein kinase C alpha)
- NBEAL1 (neurobeachin like 1)
- KCNMA1 (potassium calcium-activated channel subfamily M alpha 1)
- SLC35F3 (solute carrier family 35 member F3)
- HOOK2 (hook microtubule tethering protein 2)
- LOC112694756 (uncharaterized LOC112694756)
- NUP58 (nucleoporin 58)
- PABPC1 (poly(A) binding protein cytoplasmic 1)
- DHX34 (DExH-box helicase 34)
- TNRC18 (trinucleotide repeat containing 18)
- NINL (ninein like)
- ANTXR2 (ANTXR cell adhesion molecule 2)
- KDM2A (lysine demethylase 2A)
- BRCA2 (BRCA2 DNA repair associated)
- ECT2 (epithelial cell transforming 2)
- BABAM2 (BRISC and BRCA1 A complex member 2)
- ATXN1 (ataxin 1)
